Organism: Homo sapiens
Source: Harmonizome dataset CM4AI KOLF21J CRISPRi Gene Perturbation Atlas
Set type: gene perturbation
Association: gene-gene perturbation associations by differential expression of gene A following perturbation of gene B
Measurement: gene expression by RNA-seq

Increased expression (207):
ZACN, BHLHE23, NCF1, RASSF10, OR10A6, CDKN2B, OR2J2, DSG3, SIGLEC1, GLYAT, TMEM151A, OR1A1, VTN, USP26, AKR7L, SLC26A1, PLIN1, TMEM176A, TEX13B, FGL2, BATF, ASB14, SCNN1G, BMP3, PTGS2,
ACY3, RTP3, LOC102724877, KRTAP5-2, ARSH, PODN, AVP, IL2RA, CRYGA, ADH1C, SSTR2, KCNMB1, GPR26, CRX, GMNC, S100A1, AADACL4, FAM81B, COXFA4L3, MLN, FOXN4, CEACAM8, SLC2A5, APOBEC3A, PAPOLB,
OR1C1, MYPN, TRPC7, GBP2, GBP6, SCPPPQ1, SPEGNB, LITAFD, REELD1, CALHM4, RTL9, TBXT, IRAG2, DOK7, SPATA22, ARL14EPL, AMHR2, OLAH, FOXD1, IL36G, ATP13A4, FRMD7, SIX3, SIX2, CACNA1S,
DMBX1, MIP, ACE2, TARM1, IL1R1, CAPN8, PGLYRP2, SBSN, OR2L2, APOBEC1, SLC6A19, MCIDAS, RNASE11, SPATA3, TAF7L, CDH19, CD244, GABRR3, CGB7, MCCD1, MKRN3, C2orf66, UGT2B15, GP1BB, C2CD4B,
CT55, EFCAB3, OR2M4, AQP6, CYP1A1, CDHR5, IL40, CHI3L1, CER1, IBSP, LHX3, RGS4, MOBP, IGIP, OSR1, DMRTB1, CFI, PRSS33, CRHBP, MORN5, IGF2, TNR, CHRNA1, ART1, HK3,
UTS2R, CTXN2, FGR, CFH, TAS2R46, GRAP2, OR51A4, ALDH1A1, PITX2, IFNK, TMEM52B, HTR4, LPO, MYOZ2, OR52I2, ANGPTL3, PADI1, ANGPTL5, TGM6, FCAR, CHRFAM7A, OR5A2, XCR1, DHRS9, EN2,
PRSS55, ADGRF5, ACTR3C, CA1, GFY, RAB11FIP1, TLDC2, SEH1L, CAND1, ARHGAP39, ARL2BP, GSE1, NAT1, SEPTIN8, SEC24A, TCL1B, DNAAF1, ZSCAN9, CTBS, APEH, TAMM41, SLC44A5, MEA1, FAM167A, BFSP2,
DDIT4L, CTSS, GYPB, IGFBP7, NR4A3, TMEM184A, NLGN2, CMYA5, PTGER3, ALOXE3, EEIG1, PCOLCE, RASIP1, CAVIN4, IFT22, RSF1, PTPRA, ZNF26, CNPY3, CCT2, ZCCHC14, ZNF383, IL17RA, SLC66A2, COG4,
ZMYM2, SPTBN2, FNIP2, LAMTOR1, CCDC106, TWSG1, SIRAL1

Decreased expression (85):
FADS6 UROD NPAP1 RNH1 LMNTD2 PKHD1L1 CCR6 FMR1NB PIK3R6 ACTL8 ACKR5 NEFL RAD9B WNT4 TM4SF19 PGR CA5A AOC1 INHA SLC7A6 SLU7 WFDC10B PIPOX PDE10A STK4
CHRNB4 LCMT2 DCAF5 SH3RF1 CAPN6 ANO5 ATM TAF5 ZKSCAN4 ZNF823 TMEM200B UBXN2B RNF26 RUMY3 DIMT1 NOP2 AACS POLR3GL NDOR1 SPINK8 SALL4 OR56A1 ABCC3 ATG9B HLA-DOB
NIBAN3 DEGS2 CHST5 MSH4 TAPT1 RASSF9 NRF1 LAD1 SP2 NSG2 BMP8B KCNG3 FBH1 GABRA5 NBPF14 MBLAC1 MATCAP2 TRIP10 NIPAL3 WNT9A CLNS1A NR5A2 SELENOO SLC25A3 COLQ
SLC35G1 AGBL2 UHRF1 CCDC148 PIGH B3GNT4 COX11 CNOT8 TM6SF2 PRLR

Set: GPR62
G protein-coupled receptor 62 (NCBI Entrez Gene Database, 118442)
